# LJP006 HT29 24H-A443654-0.12

Organism: Homo sapiens
Source: Enrichr library LINCS L1000 Chem Pert
Set type: genes differentially expressed after treatment with a drug or compound
Resource: https://clue.io/

Up-regulated or higher (57):
- AHR (aryl hydrocarbon receptor)
- ASNS (asparagine synthetase (glutamine-hydrolyzing))
- ATP9A (ATPase phospholipid transporting 9A)
- BID (BH3 interacting domain death agonist)
- CCND1 (cyclin D1)
- CD55 (CD55 molecule (Cromer blood group))
- CDK6 (cyclin dependent kinase 6)
- CHST1 (carbohydrate sulfotransferase 1)
- CPS1 (carbamoyl-phosphate synthase 1)
- CYP1B1 (cytochrome P450 family 1 subfamily B member 1)
- DMBT1 (deleted in malignant brain tumors 1)
- DNAJC6 (DnaJ heat shock protein family (Hsp40) member C6)
- FAM171A1 (family with sequence similarity 171 member A1)
- FXYD5 (FXYD domain containing ion transport regulator 5)
- GAL (galanin and GMAP prepropeptide)
- GATA3 (GATA binding protein 3)
- GNPTAB (N-acetylglucosamine-1-phosphate transferase subunits alpha and beta)
- GPRC5A (G protein-coupled receptor class C group 5 member A)
- GPX4 (glutathione peroxidase 4)
- HDGFL3 (HDGF like 3)
- HERC6 (HECT and RLD domain containing E3 ubiquitin protein ligase family member 6)
- HLA-DQB1 (major histocompatibility complex, class II, DQ beta 1)
- HSD17B11 (hydroxysteroid 17-beta dehydrogenase 11)
- IFI44 (interferon induced protein 44)
- IFI44L (interferon induced protein 44 like)
- IRS2 (insulin receptor substrate 2)
- ISG15 (ISG15 ubiquitin like modifier)
- LEPR (leptin receptor)
- LUC7L3 (LUC7 like 3 pre-mRNA splicing factor)
- MAMLD1 (mastermind like domain containing 1)
- MAN1A1 (mannosidase alpha class 1A member 1)
- MAST4 (microtubule associated serine/threonine kinase family member 4)
- MMP7 (matrix metallopeptidase 7)
- MUC1 (mucin 1, cell surface associated)
- MUC16 (mucin 16, cell surface associated)
- MUC5B (mucin 5B, oligomeric mucus/gel-forming)
- MX2 (MX dynamin like GTPase 2)
- NELL2 (neural EGFL like 2)
- NIBAN1 (niban apoptosis regulator 1)
- NNMT (nicotinamide N-methyltransferase)
- NR4A3 (nuclear receptor subfamily 4 group A member 3)
- OAS3 (2'-5'-oligoadenylate synthetase 3)
- OSBPL3 (oxysterol binding protein like 3)
- PDE10A (phosphodiesterase 10A)
- PGGHG (protein-glucosylgalactosylhydroxylysine glucosidase)
- PRAME (PRAME nuclear receptor transcriptional regulator)
- REG1A (regenerating family member 1 alpha)
- RRAS2 (RAS related 2)
- SATB1 (SATB homeobox 1)
- SGK1 (serum/glucocorticoid regulated kinase 1)
- SLC4A7 (solute carrier family 4 member 7)
- SNX11 (sorting nexin 11)
- SPINK2 (serine peptidase inhibitor Kazal type 2)
- TBL1X (transducin beta like 1 X-linked)
- TENT5A (terminal nucleotidyltransferase 5A)
- TFPI2 (tissue factor pathway inhibitor 2)
- TLE4 (TLE family member 4, transcriptional corepressor)

Down-regulated or lower (44):
- AZGP1 (alpha-2-glycoprotein 1, zinc-binding)
- HSD11B1 (hydroxysteroid 11-beta dehydrogenase 1)
- YWHAE (tyrosine 3-monooxygenase/tryptophan 5-monooxygenase activation protein epsilon)
- CD24 (CD24 molecule)
- MMP12 (matrix metallopeptidase 12)
- NREP (neuronal regeneration related protein)
- PDZK1 (PDZ domain containing 1)
- HILPDA (hypoxia inducible lipid droplet associated)
- BTG2 (BTG anti-proliferation factor 2)
- EIF5A (eukaryotic translation initiation factor 5A)
- RPS11 (ribosomal protein S11)
- RPL38 (ribosomal protein L38)
- CHIC2 (cysteine rich hydrophobic domain 2)
- CKB (creatine kinase B)
- TCF21 (transcription factor 21)
- HLA-DQA1 (major histocompatibility complex, class II, DQ alpha 1)
- COG2 (component of oligomeric golgi complex 2)
- GBE1 (1,4-alpha-glucan branching enzyme 1)
- H4C3 (H4 clustered histone 3)
- RPL27A (ribosomal protein L27a)
- TMEM45A (transmembrane protein 45A)
- TXN (thioredoxin)
- SNRPE (small nuclear ribonucleoprotein polypeptide E)
- EEF1D (eukaryotic translation elongation factor 1 delta)
- SULF1 (sulfatase 1)
- ATP6V1D (ATPase H+ transporting V1 subunit D)
- THAP11 (THAP domain containing 11)
- BIN1 (bridging integrator 1)
- HMGB2 (high mobility group box 2)
- MBP (myelin basic protein)
- SGCB (sarcoglycan beta)
- CCNE2 (cyclin E2)
- GPM6B (glycoprotein M6B)
- IRF1 (interferon regulatory factor 1)
- RIOK3 (RIO kinase 3)
- STK10 (serine/threonine kinase 10)
- PCCB (propionyl-CoA carboxylase subunit beta)
- CELF2 (CUGBP Elav-like family member 2)
- NEBL (nebulette)
- ENPP2 (ectonucleotide pyrophosphatase/phosphodiesterase 2)
- CPM (carboxypeptidase M)
- GNAI3 (G protein subunit alpha i3)
- TXNDC9 (thioredoxin domain containing 9)
- PTPRZ1 (protein tyrosine phosphatase receptor type Z1)
